Organism: Homo sapiens
Source: Harmonizome dataset LINCS L1000 CMAP CRISPR Knockout Consensus Signatures
Set type: gene perturbation
Association: gene-gene associations by differential expression of gene A following perturbation of gene B
Measurement: gene expression by L1000 assay

Increased expression (250):
MAP7, NFKBIE, DNAJA3, CLU, CTSZ, GSTM3, PHACTR2, CASP2, MECOM, TBC1D9, PLA2G2A, ENPP1, KDM5D, CXCL14, AKR1C3, ZBTB18, ACKR3, CPVL, LGR5, AHR, PNN, MYH11, SNAP25, BEX1, FOXF1,
GPX3, ARID4A, FABP4, NEAT1, CPB1, PPL, LAMP5, BTBD3, BRD2, PDZRN3, KHDRBS3, REV3L, IGFBP5, EIF4G1, CDS1, FNDC3A, HK2, KLHL23, LRRC1, TMSB15A, COBLL1, ADIRF, SPP1, CST3, IRS1,
MIR22HG, MTCL1, DUSP5, EIF4G3, GNG11, UFL1, DACH1, LTBP2, TNC, KAZN, MACROH2A1, ADAM9, LRP8, ZNF124, AKAP8, MAPK6, SERPINB8, SLC29A1, ST18, SRC, BMI1, PNISR, SCGN, TRMT112, BMP6,
HNRNPR, NOVA1, TMEM47, USP33, PTPN13, ASPN, PDIA4, EFNB2, CTSH, EDRF1, MCM2, SLIT2, BBX, SCD5, NAA15, PMP22, PLN, OSBPL10, UBP1, PCGF2, RERE, CSK, RGS5, ZNF443, DYNLL1,
NRCAM, FBLN1, FLRT3, KIF5B, BAD, TSC22D2, MSANTD2, MEIS1, CD164, HSPA14, LRP2, THAP12, NPY1R, PLSCR4, MED23, COMP, HS3ST1, NFAT5, TOX3, ATP2B1, KCND3, IFT57, TIMP3, REV1, DMBT1,
MATN2, C1QTNF3, LEPR, PLOD2, WSB1, VTCN1, ABCD3, ABCB6, CBX6, ADGRF5, SEMA6A, SRP54, DLG1, ADAMTSL3, GRIA2, TNS3, EIF1AY, GET1, TOP2B, REG1A, KANK1, AGPAT5, REG1B, SPARCL1, GBE1,
PTGIS, NOAZFP, ASRGL1, CHN2, USP7, RELN, RSL24D1, TBL1XR1, MYC, FUBP1, AMD1, SFPQ, ATF1, NAA40, CCNG2, RUFY3, HES1, OGT, BLTP1, MGP, ING3, COL11A1, MAN1A2, USO1, STARD13,
ATMIN, NOTCH2NLA, NECTIN3, SYNJ2, ARHGEF3, P4HTM, PROM1, GALNT12, DES, RWDD1, SUCO, ADGRG6, CCNL2, ATP13A3, GNAS, GPSM2, TFEC, MYO6, ELK3, MFHAS1, REG3A, HOXA10, CRY1, PBRM1, RAI2,
RCN2, ZFPM2, MREG, CILP, SKIC2, ASCL1, RAF1, TIAL1, SCAF8, GMDS, UGDH, SELENOF, PPARG, CCDC92, FBN2, CTSK, LOX, C2CD2, DPM1, PDGFC, ANGPT1, FBXL14, KMT5B, DHX15, DCPH1,
ARFGAP3, SLC24A3, DDX3Y, ABAT, CD163, PLXNB2, MTMR1, LY6E, TGM2, WTAP, C7, RPS6KA5, ETS2, PDLIM3, ASPH, GALNT7, HMGB2, HMGB1, UPF3A, ARHGAP29, CUL4A, BST2, SH3BP4, TMX1, TRMT11

Decreased expression (249):
LTF, KRT15, SIRT3, ADI1, XIC, CCL5, TUBB2A, ANXA1, RNF167, CST7, LCK, S100A7, INHBA, MT1X, CLC, JCHAIN, KRT14, IKZF1, SRD5A1, CA12, SLPI, S100A9, ALOX5AP, TARBP1, MXRA7,
DSP, POLR2I, ITK, ETFB, COCH, PDZK1IP1, RHOB, GPM6B, TARP, ATOX1, KRT5, COG7, CSTA, SCGB2A2, IL32, GPR137B, CALML5, ASS1, FXYD5, NKG7, AZGP1, ADAT1, SMC1A, RPS5, MS4A3,
CXCL5, LINC00623, RFC2, STK10, LCP1, SLC5A6, CXCL8, IL2RG, GZMA, TCTA, NLRP2, CLEC2D, PADI2, ADD3, SERPINA1, IFI27, TUBB2B, CRABP2, ALDH5A1, CRABP1, CD8A, RELB, S100P, TCN1, SERPINB2,
IKBKE, ARG1, GSTP1, TMEM45A, CD59, FAR2, BSG, CD81, DEFA4, GNLY, PRG2, CEACAM8, S100A10, GPI, CLEC11A, POU2AF1, TAGLN2, HSPB1, MME, KRT1, GM2A, CAPNS1, CD3D, GABRP, GZMK,
CYP4B1, KLF2, TCL1A, POPDC3, MAGEA12, STXBP2, TUBB6, MMP1, NELL2, SLC18A1, CCL4, CRK, RUNX3, MUC5B, ID3, AQP9, S100A12, LCN2, PCOLCE2, SMARCD2, REEP5, IFIT3, RNF125, TNIP1, MARCKS,
MMP9, PIP, ECM1, PEBP1, KLF6, IFITM1, FGG, EGR2, PRTN3, ZNF586, CLCA2, CCL20, XCL1, BACH2, PLIN3, ACOX2, IL7R, HLA-DQA1, SLC39A8, QPCT, PDE4A, COL6A1, NIBAN1, ELANE, KLRK1,
PHLDA2, GADD45B, PRF1, NES, MPHOSPH8, SLC67A1, GPSM3, MAGEA3, IFI16, ETHE1, SLC2A3, HSP90B2P, CX3CR1, ATP6V0D1, CAPN3, EEF1A2, NAGK, PSMB8, CD52, KRT81, CD27, ACTN1, WDR45, PRSS21, ITGAM,
MBOAT7, GPR65, NPIPB3, RNASE3, RSL1D1, PRKCA, PAEP, YWHAH, PTPN22, RCAN1, CYP1B1, LGALS3BP, TPST2, ISG20, C5AR1, QRSL1, MAGEA1, MICB, DEFB1, UBE2E3, GYPC, TP53I3, SLAMF7, DYSF, LAMB3,
SPR, MAL, PON3, MT2A, LETMD1, MFAP3L, S100A11, PLAUR, CNN2, CXCL13, BLVRB, MICAL2, FOXO1, BIRC3, OGFOD1, RPA2, HSD11B2, EPHX1, SLC4A1, POU4F1, SMCO4, KLRB1, CHEK1, EIF4EBP1, PAK1,
ERAP2, SELENBP1, LBH, CDK14, RFWD3, CIAO3, LAMTOR2, CXCL12, PON2, CAV1, COX4I1, PI3, AZU1, PPDPF, BPI, MPO, CREB3L1, PIK3CD, RASGRP1, PLK1, CLTB, LAGE3, MZB1, KMO

Set: ANKRD22
ankyrin repeat domain 22.  (NCBI Entrez Gene Database, 118932)
Link: https://ncbi.nlm.nih.gov/gene/118932
